LJP006 SKBR3 3H-fostamatinib-10
Homo sapiens, Enrichr library LINCS L1000 Chem Pert

Set type: genes differentially expressed after treatment with a drug or compound
Resource: https://clue.io/

Up-regulated or higher (34):
AOC1, CCND2, CELF2, CLU, CPS1, CPVL, CREB1, CST3, ETNPPL, FAM3C, GSTT1, HOXA10, HTATIP2, LGALS1, MAPKAPK5, MBTPS1, MCOLN1, NDRG2, PDGFC, PRKACB, PTP4A1, RAB2A, RAMP1, SELENOP, SLC16A3,
SLC39A8, TES, TFF3, TMT1A, TRAF5, TRBC1, TSC22D3, TUBB2A, WT1

Down-regulated or lower (61):
- ATF3 (activating transcription factor 3)
- PEG10 (paternally expressed 10)
- HMGCS1 (3-hydroxy-3-methylglutaryl-CoA synthase 1)
- TACSTD2 (tumor associated calcium signal transducer 2)
- TGFB1 (transforming growth factor beta 1)
- CADM1 (cell adhesion molecule 1)
- PFN2 (profilin 2)
- DHCR24 (24-dehydrocholesterol reductase)
- INHBB (inhibin subunit beta B)
- VTCN1 (V-set domain containing T cell activation inhibitor 1)
- MNDA (myeloid cell nuclear differentiation antigen)
- PPL (periplakin)
- TRIM29 (tripartite motif containing 29)
- SOX4 (SRY-box transcription factor 4)
- MYBPC1 (myosin binding protein C1)
- RAB31 (RAB31, member RAS oncogene family)
- HSPA6 (heat shock protein family A (Hsp70) member 6)
- CD36 (CD36 molecule (CD36 blood group))
- MMP7 (matrix metallopeptidase 7)
- MME (membrane metalloendopeptidase)
- CD200 (CD200 molecule)
- SC5D (sterol-C5-desaturase)
- DCN (decorin)
- AREG (amphiregulin)
- KRT5 (keratin 5)
- KRT14 (keratin 14)
- TM4SF1 (transmembrane 4 L six family member 1)
- H2AX (H2A.X variant histone)
- FHL2 (four and a half LIM domains 2)
- TFAP2C (transcription factor AP-2 gamma)
- C1orf116 (chromosome 1 open reading frame 116)
- SLC2A5 (solute carrier family 2 member 5)
- SFRP1 (secreted frizzled related protein 1)
- PROM1 (prominin 1)
- SORL1 (sortilin related receptor 1)
- GSTM3 (glutathione S-transferase mu 3)
- PRKCA (protein kinase C alpha)
- KRT15 (keratin 15)
- SNAI2 (snail family transcriptional repressor 2)
- FABP4 (fatty acid binding protein 4)
- SLPI (secretory leukocyte peptidase inhibitor)
- LYZ (lysozyme)
- FABP7 (fatty acid binding protein 7)
- CLDN18 (claudin 18)
- KRT23 (keratin 23)
- NID1 (nidogen 1)
- FMO2 (flavin containing dimethylaniline monoxygenase 2)
- LPAR6 (lysophosphatidic acid receptor 6)
- CHI3L1 (chitinase 3 like 1)
- PDGFRA (platelet derived growth factor receptor alpha)
- CCL2 (C-C motif chemokine ligand 2)
- SVIL (supervillin)
- CSGALNACT1 (chondroitin sulfate N-acetylgalactosaminyltransferase 1)
- SMAD3 (SMAD family member 3)
- ENAH (ENAH actin regulator)
- KRT6B (keratin 6B)
- LTF (lactotransferrin)
- ARL4C (ARF like GTPase 4C)
- SCGB2A1 (secretoglobin family 2A member 1)
- HES1 (hes family bHLH transcription factor 1)
- GABRP (gamma-aminobutyric acid type A receptor subunit pi)
